# CPC010 PC3 6H-BRD-K92317137-10.0

Organism: Homo sapiens
Source: Enrichr library LINCS L1000 Chem Pert
Set type: genes differentially expressed after treatment with a drug or compound
Resource: https://clue.io/

Up-regulated or higher (191):
ADRA2A, JAK1, ARMC1, CCDC59, GRIK1, HIGD1B, GPR107, GALE, ENSA, ARHGEF6, CYP2R1, HLF, WASHC3, GTF2H3, ATP1A1, FBL, NKAPD1, FAM149B1, CDHR1, POLD4, ATAD2, CORO1A, KCNMA1, ADH5, CLU,
C11orf71, ZNF329, NOTCH1, LAMA1, EDEM3, CENPC, ARHGEF3, CAPN11, CALU, AKAP9, ZNF586, GPR22, LAP3, VWA7, CFH, GRM1, MELK, IGHM, ASGR2, BATF, COL1A1, PSMB8, REG1CP, TRAPPC3, PLS1,
NOX4, CCT8, MNAT1, FN1, ARID1A, SLC14A2, SUB1, DCLK1, PHGDH, SIRT3, STIMATE, TAOK1, APPBP2, BAX, EML3, COPZ2, CCL25, CCR9, PKP3, HOMER2, DICER1, DCTN5, ACAN, CD40, ADCY2,
KNL1, ASIC2, FAIM, HSP90B1, CETN1, PRB1, HEBP1, DSG2, ITGB3BP, CAPZA2, CLEC16A, CHMP1B, CEP72, PLPP1, BAP1, HTR5A, CCND1, GLRX3, CNTN1, NUP62, NABP1, ATP11A, MPC2, ATP13A1, ABHD2,
ZC3H7B, HFE, ENTREP3, KIR2DS3, SMC1A, CD44, HIGD2A, DNAI2, GYG2, MAST2, HEMK1, AP1M2, AVEN, AP2S1, FUBP1, APOO, MPIG6B, FOXC2, DYNLT1, TAF4, ERG, MAP3K7, FOSL2, HERC6, NREP,
DHPS, IL17RC, CAPRIN1, TMEM97, HNF4G, FNDC4, GYPA, EN1, AKAP8L, ERAL1, CAPN10, UBE2C, NOX5, DMWD, PTK2B, CEP68, PSIP1, GHR, LSM14A, RAD51C, RRAGA, ERLIN1, ATP6V1E1, ARHGAP35, ANAPC13,
TLCD3A, HAUS5, DCTD, PPIL2, FLJ42627, PTBP2, TBXA2R, CD93, CD55, PRCP, CCDC144A, TCP11L1, INTS3, ABCA4, HADHA, JPT2, NPAS2, BSPRY, CALM3, DPM2, ARHGAP33, MIA2, DDX28, APOOL, AMDHD2,
HLTF, PMM2, APOE, C5, SORBS3, DDX18, RITA1, HCG4B, ESR1, ARHGAP28, EZH2, CUL9, DCAF11, HSPH1, HSD17B11, GRN

Down-regulated or lower (131):
- STAT5B (signal transducer and activator of transcription 5B)
- EMP1 (epithelial membrane protein 1)
- BEND5 (BEN domain containing 5)
- LSR (lipolysis stimulated lipoprotein receptor)
- COPS8 (COP9 signalosome subunit 8)
- HIF1AN (hypoxia inducible factor 1 subunit alpha inhibitor)
- C2CD2 (C2 calcium dependent domain containing 2)
- H2AC8 (H2A clustered histone 8)
- ELAVL1 (ELAV like RNA binding protein 1)
- ZSCAN5A (zinc finger and SCAN domain containing 5A)
- ARHGDIB (Rho GDP dissociation inhibitor beta)
- CIC (capicua transcriptional repressor)
- C2 (complement C2)
- API5 (apoptosis inhibitor 5)
- HROB (homologous recombination factor with OB-fold)
- DAXX (death domain associated protein)
- MRPL19 (mitochondrial ribosomal protein L19)
- DDX3X (DEAD-box helicase 3 X-linked)
- CLDN9 (claudin 9)
- EHBP1 (EH domain binding protein 1)
- KCNK15 (potassium two pore domain channel subfamily K member 15)
- CCL22 (C-C motif chemokine ligand 22)
- CDK5RAP3 (CDK5 regulatory subunit associated protein 3)
- CHL1 (cell adhesion molecule L1 like)
- ZXDB (zinc finger X-linked duplicated B)
- TPD52L2 (TPD52 like 2)
- ASB1 (ankyrin repeat and SOCS box containing 1)
- B4GALT1 (beta-1,4-galactosyltransferase 1)
- PSME2 (proteasome activator subunit 2)
- ATP5MJ (ATP synthase membrane subunit j)
- FOLH1 (folate hydrolase 1)
- CD164 (CD164 molecule)
- CMPK1 (cytidine/uridine monophosphate kinase 1)
- HUS1 (HUS1 checkpoint clamp component)
- ABCA8 (ATP binding cassette subfamily A member 8)
- ATP9A (ATPase phospholipid transporting 9A)
- BNIP3L (BCL2 interacting protein 3 like)
- BAIAP3 (BAI1 associated protein 3)
- CD24 (CD24 molecule)
- CD7 (CD7 molecule)
- RPN1 (ribophorin I)
- CDKL5 (cyclin dependent kinase like 5)
- BLOC1S1 (biogenesis of lysosomal organelles complex 1 subunit 1)
- KARS1 (lysyl-tRNA synthetase 1)
- APAF1 (apoptotic peptidase activating factor 1)
- LYRM1 (LYR motif containing 1)
- TMEM242 (transmembrane protein 242)
- IL6 (interleukin 6)
- ATN1 (atrophin 1)
- PTK2 (protein tyrosine kinase 2)
- ZSCAN16 (zinc finger and SCAN domain containing 16)
- OXCT1 (3-oxoacid CoA-transferase 1)
- DBN1 (drebrin 1)
- ZYX (zyxin)
- ZNF79 (zinc finger protein 79)
- NCK2 (NCK adaptor protein 2)
- ACOT7 (acyl-CoA thioesterase 7)
- AFM (afamin)
- EID1 (EP300 interacting inhibitor of differentiation 1)
- ZNHIT6 (zinc finger HIT-type containing 6)
- CAPRIN1 (cell cycle associated protein 1)
- CD47 (CD47 molecule)
- CPNE3 (copine 3)
- GTF2A1 (general transcription factor IIA subunit 1)
- STAP2 (signal transducing adaptor family member 2)
- ZXDC (ZXD family zinc finger C)
- IDH3G (isocitrate dehydrogenase (NAD(+)) 3 non-catalytic subunit gamma)
- COPB2 (coat protein complex I subunit beta 2)
- GNPDA1 (glucosamine-6-phosphate deaminase 1)
- ANKRD27 (ankyrin repeat domain 27)
- ATP6V0A2 (ATPase H+ transporting V0 subunit a2)
- CNIH1 (cornichon family member 1)
- GFI1B (growth factor independent 1B transcriptional repressor)
- ATP5MG (ATP synthase membrane subunit g)
- NRCAM (neuronal cell adhesion molecule)
- BIN1 (bridging integrator 1)
- MAPKAPK2 (MAPK activated protein kinase 2)
- LHCGR (luteinizing hormone/choriogonadotropin receptor)
- LPGAT1 (lysophosphatidylglycerol acyltransferase 1)
- ARHGAP25 (Rho GTPase activating protein 25)
- ANXA5 (annexin A5)
- CTNNA1 (catenin alpha 1)
- JMJD6 (jumonji domain containing 6, arginine demethylase and lysine hydroxylase)
- CCN2 (cellular communication network factor 2)
- GK (glycerol kinase)
- ARHGEF40 (Rho guanine nucleotide exchange factor 40)
- PSMG1 (proteasome assembly chaperone 1)
- CROCCP3 (CROCC pseudogene 3)
- CES3 (carboxylesterase 3)
- GUCA2B (guanylate cyclase activator 2B)
- LAMC3 (laminin subunit gamma 3)
- H2AZ2 (H2A.Z variant histone 2)
- CASP3 (caspase 3)
- ARIH2 (ariadne RBR E3 ubiquitin protein ligase 2)
- ARMC8 (armadillo repeat containing 8)
- EGFR (epidermal growth factor receptor)
- PRUNE1 (prune exopolyphosphatase 1)
- ELMO1 (engulfment and cell motility 1)
- CHIC2 (cysteine rich hydrophobic domain 2)
- COL4A6 (collagen type IV alpha 6 chain)
- ADAM22 (ADAM metallopeptidase domain 22)
- AASDHPPT (aminoadipate-semialdehyde dehydrogenase-phosphopantetheinyl transferase)
- GBX1 (gastrulation brain homeobox 1)
- FMO2 (flavin containing dimethylaniline monoxygenase 2)
- BAD (BCL2 associated agonist of cell death)
- HNRNPC (heterogeneous nuclear ribonucleoprotein C)
- EIF4G1 (eukaryotic translation initiation factor 4 gamma 1)
- BHLHE40 (basic helix-loop-helix family member e40)
- ZZEF1 (zinc finger ZZ-type and EF-hand domain containing 1)
- ARHGEF10 (Rho guanine nucleotide exchange factor 10)
- ZNF787 (zinc finger protein 787)
- ZSCAN12 (zinc finger and SCAN domain containing 12)
- ZWINT (ZW10 interacting kinetochore protein)
- RLBP1 (retinaldehyde binding protein 1)
- ELF5 (E74 like ETS transcription factor 5)
- ASMT (acetylserotonin O-methyltransferase)
- ZNHIT3 (zinc finger HIT-type containing 3)
- GUF1 (GTP binding elongation factor GUF1)
- ASPN (asporin)
- HESX1 (HESX homeobox 1)
- GPR25 (G protein-coupled receptor 25)
- RXYLT1 (ribitol xylosyltransferase 1)
- CHKA (choline kinase alpha)
- LINC01565 (long independently transcribed non-coding RNA 1565)
- CNTNAP1 (contactin associated protein 1)
- APPBP2 (amyloid beta precursor protein binding protein 2)
- DEGS1 (delta 4-desaturase, sphingolipid 1)
- ATP2B1 (ATPase plasma membrane Ca2+ transporting 1)
- COPS7B (COP9 signalosome subunit 7B)
- ANXA2 (annexin A2)
- NOS3 (nitric oxide synthase 3)
